Gene list: N-Nitrosodiethylamine-1.67 mg/kg in Saline-Rat-Liver-0.25d
Species: Rattus norvegicus
Database: Enrichr library DrugMatrix
Set type: genes differentially expressed in rat or human cells and tissues after a compound
Resource: https://ntp.niehs.nih.gov/drugmatrix/

Up-regulated or higher (377):
Aadat, Abraxas2, Acaa1b, Acaa2, Acadl, Acadm, Acads, Acox1, Acp2, Acta2, Adh1c, Adh4, Adhfe1, Adi1, Adprs, Auh, Ahcy, Aif1, Aifm1, Ak2, Ak3, Akap4, Akr1a1, Akr1c14, Akr1d1,
Akr7a3, Alas1, Alb, Aldh3a2, Amfr, Ang, Aox1, Apoa1, Apoc1, Apoe, Arf5, Arg1, Arl1, As3mt, Asgr1, Asic3, Tat, Atp5f1a, Atp5f1c, Atp5f1d, Atp5mc1, Atp5mf, Atp5pb, Atp5po, Azgp1,
Bax, Bola1, Bsg, Btf3l4, Btg2, C18h18orf32, C1qa, C1qb, C3, C4bpb, C8b, Calm2, Calm3, Canx, Ccdc47, Ccl6, Ccng1, Cct2, Cd302, Cd3d, Cd63, Cd74, Cdh1, Cdh17, Cdkn1a,
Cfi, Cfl1, Chpt1, Ciao2a, Cideb, Cldn3, Clec4a3, Clta, Cltc, Clu, Cnn3, Copb2, Cops6, Cops9, Coq3, Cox17, Cox5a, Cox7b, Cpn1, Cpq, Cpt1a, Cr1l, Crym, Cstb, Cth,
Ctss, Cyb5a, Cycs, Cyp1a2, Cyp2c6, Cyp2e1, Cyp2j3, Cyp3a18, Cyp3a23-3a1, Cyp4f6, Decr1, Desi2, Dnajc3, Uox, Dstn, Dusp3, Ebpl, Eci3, Eef1b2, Eef1g, Eef2, Ehhadh, Eif5, Ephx1, Ephx2,
Esd, Etfb, Exosc4, Fabp1, Fabp7, Fah, Fam162a, Fbp1, Fbxw5, Fcgrt, Fgb, Fh, Fmo3, Ftcd, Fth1, G0s2, Gabarap, Gc, Gch1, Gchfr, Gclc, Gclm, Gda, Gdi2, Gk,
Glrx3, Gpnmb, Grn, Grpel1, Gstm1, Gsta3, Guk1, Gys2, H2az2, Hadh, Hadhb, Hal, Hbs1l, Hexa, Hfe, Hhex, Hibadh, Higd2a, Hmgb1, Hmgn1, Hmox1, Hnrnpf, Hp, Hprt1, Hsbp1, Hsd17b10,
Hspa5, Hspa8, Hspb3, Hspb8, Hspe1, Hypk, Id2, Immt, Inpp5d, Itgb1, Kcna2, Kdelr2, Klf15, Pnp, Kmt2b, Lamp1, Lamp2, Lamtor2, Lcat, Ldha, Ldhal1, Lgals3, Lipc, Lrpprc, Lyz2,
Manf, Mcee, Med4, Mfsd2a, Mgat1, Mgmt, Mgst1, Mif, Mpst, Mrpl18, Mrpl27, Mrpl53, Mrps23, Mrps28, Mxd4, Myd88, Ndel1, Ndfip1, Ndufa3, Ndufa5, Ndufb7, Ndufs2, Ndufv2, Nfe2l2, Ninj1,
Nipsnap3a, Nit1, Nlrp6, Nme1, Nme2, Nop53, Npc2, Nptn, Nr1h3, Nrbp2, Nsa2, Orm1, Os9, Otc, Pacc1, Park7, Pck1, Pdcd2, Pdia3, Pdia4, Pebp1, Pecr, Perp, Pfdn2, Pgam1,
Pgrmc1, Phlda3, Plaat3, Plac8, Plau, Plbd2, Pold4, Polr2i, Pon1, Pon2, Ppa1, Ppp1cc, Ppp1r3c, Prdx1, Prdx2, Prkd3, Prph, Psma2, Psmb2, Psmb3, Psmb4, Psmd6, Ptgr1, Pts, Pxmp2,
Rab5if, Rack1, Rad23b, Ran, Rbbp7, Rbm25l1, Rbm8a, Rcl1, Rdh16, Rdh5, Retsat, Rida, Rnaset2, Rnf130, Rpl10a, Rpl18, Rpl29, Rpl32, Rpl35a, Rps10, Rps11, Rps17, Rps19, Rps20, Rps3a,
Rps5, Rps6, Rps7-ps20, Rps8, Rpsa, RT1-Da, Sap18, Sdc2, Sdcbp, Sds, Selenof, Selenop, Selenow, Sephs2, Serpina10, Serpina3m, Serpina3n, Skap2, Slc19a2, Slc25a25, Slc25a3, Slc27a2, Slc38a4, Slc3a2, Slc7a7,
Slc7a9, Smim26, Smpdl3a, Snrpel1, Snx2, Sod1, Spp2, Srsf5, Stard10, Sulf2, Sult1a1, Sult1b1, Sult2a1, Swi5, Taldo1, Tfrc, Tgoln2, Tm4sf4, Tm9sf2, Tmbim6, Tmed2, Tmem126a, Tmem150a, Tmem205, Tmt1a,
Tmub1, Tollip, Tpt1, Trir, Tsc22d1, Tspan31, Tusc3, Ugdh, Ugp2, UGT1A6, Ugt2b15, Unc5a, Uqcrc2, Uqcrh, Uso1, Vdac3, Vmp1, Vtn, Wbp1l, Wfdc2, Wsb2, Ybx1, Ywhag, Ywhah, Zfp36,
Zfp36l1

Down-regulated or lower (223):
Ube2r2, Pabir1, C9, Mvk, Slc39a4, Phb2, Banf1, Cdc42, Klf9, Mat1a, Psme1, Rab38, Glul, Txnip, Gucy1b2, Slc10a1, Scp2, Fads1, Urod, Haao, Acsl4, Glyatl2, Tmem97, Mpc1, Rpl39,
Grhpr, Emc3, Glod5, Stmp1, Rab29, Sparc, Yrdc, Pemt, Pmvk, Hacl1, Shfl, Sar1b, Avpr1a, Nr1h4, Dmac1, Yipf1, Apoa5, Rps15, Serpind1, Fcna, Echdc1, Lhpp, Clk4, Cept1, Hsd17b6,
Fasn, Degs1, Pdia5, Pmpca, H1f0, Zfand6, Pigr, Nupr1, Dpyd, Apoa2, Naxd, Tmem176a, Emc10, Ces1c, Tst, Nrep, Depp1, Slc38a3, Fahd2a, SULT1C1, Rdh11, Plpp3, Gnmt, Hmga2, Gsta2,
Ammecr1l, Fam98a, Dhtkd1, Fdft1, Mbl1, Ndufb11, Sub1, Cdc50a, Ca3, Macrod1, Baat, Cavin3, RGD1565157, Kat2b, Clpx, Nedd4, Serpina3c, Mtarc2, Ebp, Ddc, Dnase1l3, Rpl23, Ethe1, Nptxr, Hao2,
Agxt2, Polg2, Aadac, Dnpep, Crem, Apcs, Egfr, Shmt2, Sdf2l1, Adora3, Atp5mc3, Fads2, Mrps7, Slc22a18, Rnf10, Ndufb5, Sc5d, Kynu, Sdhb, Tmem256, Acly, Mgat4b, Rnase4, Csad, Cdip1,
Gamt, Mvd, C4bpa, Popdc2, Serping1, Pccb, Isca2, Arap1, Mtarc1, Mrpl16, Srd5a1, Cyp2c22, Idi1, Sult1e1, Nlgn2, Cd14, Tmem223, Anp32a, LOC120101643, Fetub, Rbp1, Cox14, Cxxc5, Dcxr, Cyp2c11,
Tnfrsf9, Cdo1, Rnf128, Gstt3, Plg, Psmb7, Marchf6, Rab11a, Rpl6, C13h1orf115, Echdc2, Mrps5, Cisd1, Cyp2a2, Msmo1, F10, Cyp51, Bri3, Rbis, Vkorc1, Serp1, Cpb2, Mrfap1, Nsdhl, Sert1,
Pitpnb, HSD3B, RGD1564906, Smim14, Inhbe, Tsku, Itih4, Cul3, Cp, Cops4, Ube2l6, Papss2, Nnt, Txn1, Hsd17b2, Dram2, Tmed7, Rpl12, Acss2, Acox2, Hmgcs1, Hrg, Gbe1, G6pc1, Tmed10,
Ndufb8, Rpl10, Upb1, Nipsnap1, Lrp1, Cela1, Map2k5, Abcb11, Ibsp, Pxmp4, Snw1, Mrpl28, Stac3, Atp5mc2, Bckdhb, Fmo1, Gstp1, Comt, Adipor2, Ube2b, Cxcl12, Tmem14c, Gckr
